Elagolix sodium_LS 180
Homo sapiens, Harmonizome dataset Tahoe Therapeutics Tahoe 100M Perturbation Atlas

Elagolix sodium perturbation in LS 180 cell line (Tahoe Therapeutics)

Set type: drug perturbation
Association: gene-drug perturbation associations by differential expression of gene following drug perturbation
Measurement: gene expression by RNA-seq

Increased expression (100):
FAT1 SLC12A2 MUC6 FTH1 CEMIP LOC112694756 LOC102724023 EEF2 ACTG1 MUC5AC LMO7 TNS4 GAREM1 DSPP ITGA6 SOX9 TMBIM6 EPS8 PELI1 SRRM2 CD44 LGR4 HSPA8 MED13 HSP90AA1
LURAP1L CENPF TBC1D8 CYP2S1 POTEF HSP90AB1 KRT18 DDX5 SFPQ DUSP4 MUC5B PDE10A NFAT5 RNF43 PPP1R15A SON CLCN3 PLEC PPP3CA TIPARP LDHA PDZD8 EIF4H DPY19L1 FLNA
MKNK2 GDA PNN AFF1 TPI1 ARHGAP42 LGALS3BP LAMA4 TGFBR3 GCLC CALM1 HUWE1 PABPC1 NUMA1 TUBB4B PRKCSH CDH17 AREG SERINC5 SLK CYB5B ABCA2 ATXN2L ZFP36L1 RNF213
NCEH1 RNF145 PCM1 WDR43 EIF4G2 CLDN4 APLP2 RPL3 VEGFA PRG2 EPHB2 AP2M1 PPDPF HMGA1 BRD2 MPRIP SET EIF4G1 SIPA1L2 ADAM10 FASN LMNA AGRN PLXNB2 ROCK2

Decreased expression (100):
HSP90B1, HSPA5, PTMA, NPSR1, TPT1, CD55, AGAP1, GAPDH, VCL, RPS6, ATP1B1, TMSB10, AHNAK, TPM4, P4HA1, NDRG1, GFPT1, FLNB, GPRC5A, GBE1, CCSER1, BTBD9, FNDC3B, GMDS, GOLGA4,
PARD3, SLC35F3, BACE2, ANKRD11, APBB2, FAM13A, ANXA2, PATJ, MAML3, SMYD3, SBF2, CANX, ANTXR2, EZR, SAMD5, CALR, RPS6KA5, RAP1B, ZFAND3, RPL34, ONECUT3, AGR2, ALCAM, RPS24, DLGAP1,
ESYT2, SEC31A, GREB1L, GCC2, ZNF292, RAB1A, IARS1, BCAT1, ATXN1, PDIA3, TAS2R14, CDK13, ERO1A, GRB10, TTC3, LPP, P4HB, DIAPH2, CAMK2D, MCTP2, ZSWIM6, ITGA2, MBNL2, RPL26, MAP4,
PDE4D, MBD5, LIMCH1, DNAJC3, PRELID2, RPS25, PPP2R2A, PSD3, NFIA, SLC7A11, SLC5A3, GLG1, GNB1, RPS27A, FUT8, FHIT, ERRFI1, FNDC3A, GARS1, SEC24D, PALLD, GRIN2B, RPLP2, KRT8, ZCCHC7
